Organism: Homo sapiens
Source: Enrichr library L1000 Kinase and GPCR Perturbations
Set type: genes differentially expressed after knockdown, knockout, mutation or overexpression of the named gene
Resource: https://clue.io/

Up-regulated or higher (300):
WARS2, UNC5C, TACR1, GPR162, H2AC18, PF4V1, TCP11L1, NPY6RP, SPIDR, POU2F3, TAB1, C2CD3, MRAS, DBT, HPS6, APC, KLF12, SUV39H2, PDX1, IKZF1, PCDHGA3, SMG7-AS1, ATAD5, TMEM135, EDRF1,
GIP, MMP15, IFNW1, GDF9, FGF20, PTBP3, HCG9, NGF, C1orf115, ALX4, EEA1, PDE4DIP, MZF1, RFPL3S, LPAR3, PSMD5, ZBTB7C, FZD3, PCNX2, ZNF221, SLC68A1, P2RY6, RO60, DGCR6L, CRYBA1,
RADX, DIAPH2-AS1, MYO7B, KCNJ5, CYRIB, OR7A10, TAC3, GRIK2, DUSP7, BRD7, RMDN3, MGC4859, MSTN, CDKL1, WDR41, DDIT4, USP49, RNASEL, CNGA3, DCAF17, BMPR2, FOXN3-AS2, TMEM248, AP4E1, PCDHA2,
TAS2R14, MYO1C, TEX13A, ENTREP1, ASB4, RAP1GAP2, WIZ, NAIP, PIEZO2, IMPG1, UNC93A, PKDREJ, BMP15, LATS1, GPR45, ZNF137P, SOCS3, MKRN3, NDUFAF5, CST5, PHC3, SYT12, SUMO3, ZHX3, TEX41,
ADRA1B, RAB26, MGC13053, C8ORF60, PCLO, WNT4, DNAJC28, TBX10, PRO2964, ATXN3L, NUSAP1, TIGD6, KAZN, BPNT1, AVPR2, H2BC14, PRDM9, PIBF1, ELAC2, F2RL3, CTCF, TSPO2, LPAR4, KAT8, KCNH4,
SLC5A7, ZNF141, KCNV2, SERPINI1, CCL8, TMEM127, HEXA-AS1, H4C13, CERNA1, ADPRM, CDH12, ADM, ICE2, KIF25-AS1, CEACAM21, ESRRG, IRGQ, TREM1, DCLK2, KCNK13, MYT1, TRIM45, HCG4B, CDC34, LOC57399,
IL25, GHRH, AVPR1A, TAS2R4, BLTP2, MARCHF5, FLT1, MID1IP1, MYH14, H4C4, GSDMB, ZNF549, SOX5, ZNF614, NUP50, RABEP1, TOPBP1, PMS2P4, AMELX, RAB40AL, BEGAIN, MAPK9, CSF2RA, MATN1, SOCS7,
OR1A2, IL17A, ESRP1, SH2D3A, QTGAL, HCN4, REL, RAB9BP1, MORC1, ELOA2, APPBP2, TEC, ADAM30, ZNF80, SOX21, SNCA, CRYBA2, LGALS13, NOP16, KLHDC8A, ADGRB3, XPNPEP2, PCDHB17P, CORT, KLF17P1,
POU4F3, PCDHB8, ACTL7B, CYP1B1, MC3R, GTF2A1, NAG18, OR2H2, ST8SIA3, LCOR, RFXAP, HOXD1, RAB40A, GFM1, SLC22A14, ZNF304, SH3GLB1, NPY2R, SLC27A2, RORB, SPTB, UCHL5, PEX5L, STXBP5L, RBM17,
ZFHX2, ADAM18, CHRNA2, GIT2, TRPM1, TBR1, TULP1, RAX, NXF2, TARS2, AGAP2, SLC24A1, CES3, PTCH2, G6PC2, ALDOC, TAF1B, MSI1, KLHL9, RPGRIP1, KCNK10, SLC39A9, CDH8, HRH2, GRIA1,
EXO5, ANKRD36BP2, LOC51145, CTRL, HPCAL4, SPATA1, ATF2, HES2, TMOD2, DLGAP2, APOO, NEURL1, MYCN, PAX3, MGAT3, SIRT7, SLCO1A2, REPS1, TSSK2, TNNI3, KNOP1, OPRM1, EPB41L4A, CCDC30, S100A12,
XYLB, CASP5, CDH19, LRFN4, LAMB4, ADARB1, KCNAB2, KPNA5, OR11A1, ZNF407, SMIM8, TBX1, FIG4, HRH4, SMUG1, ZNF562, CEBPE, H3C10, ZNF711, LPAL2, KIAA0408, IGSF9B, TBCCD1, TBC1D22B, ARHGEF15

Down-regulated or lower (300):
ACADVL, ACTR8, ADAM9, ADGRA2, ADRM1, AGFG2, AKIP1, AMIGO2, ARHGDIB, ARIH2, ARL3, ARVCF, ASIC3, ASRGL1, ATP1A1, ATP5PD, B3GAT3, BCL7C, BLOC1S1, BRD7P3, BSG, C16orf95, C2orf42, CA5A, CALCOCO1,
CAMSAP1, CAP2, CAPN7, CAPZB, CCDC86, CCN1, CCN2, CCSER2, CD63, CDCA8, CDK19, CDKL5, CDKN2A, CFL1, CFTR, CHEK1, CHRNE, CIAO3, CLINT1, CLTB, CLTC, CMAS, CMPK1, CNIH3, COPB2,
COQ3, COX4I1, CREB5, CRTAP, CRYBB3, CRYBG1, CRYM, CT55, CYP2C19, CYP3A43, DALRD3, DCAF11, DDX50, DLX6, DNAJB12, DNM1, DNMT3B, DOK5, DUSP11, DZIP3, E2F1, ECI1, EIF3G, EMD, ESD,
ESYT1, FAIM2, FAM153A, FARP1, FASTK, FGF3, FKBP4, FOXM1, FOXN1, FSD1, FSHR, FTSJ1, FZD5, GGTLC2, GLO1, GMPS, GNGT1, GOLGA2, GOLGA4, GP1BB, GPATCH4, GPR107, GPR137, GPT, GPX5,
GRM6, GSTT1, HAS2, HCFC1, HEBP2, HIF1A, HNF1B, HOXB2, HOXB9, HOXC11, HPS1, HRC, HSD17B10, IFNA14, IGBP1, IL11RA, IL3, ILK, IMPG2, ING1, INO80B, IRF2, ITGA3, ITGA9, ITSN1,
KAT6A, KCTD2, KIF14, KIF22, KMT5A, KRT18, KRT37, KRT84, KRTAP5-9, LANCL2, LIMS3, LMAN1L, LMO1, LOC730227, LOC79999, LPAR6, LY6G6E, MCM2, MED8, MEST, MGST3, MINAR1, MLF2, MRPL4, MRPL48,
MRPS11, MSN, MT2A, MUC3A, MYO6, MYO7A, NABP2, NAGLU, NAP1L1, NCLN, NDE1, NDUFA10, NOP14-AS1, NPRL3, NPTX2, NRBF2, NRDC, NRIP2, NUDT7, NXN, OCRL, OGFOD2, OTUB2, OXSM, PANK2,
PBOV1, PCCA, PCNA, PDIA6, PEA15, PFKFB4, PFN1, PGM5, PHB2, PHF20L1, PHLDB1, PIK3R2, PLEKHO1, PLPPR2, PNPLA2, POLL, POLR2L, POLR3F, POMT1, PPARD, PPIB, PRKCA, PRRG2, PSMA1, PSMB6,
PSMC3, PSMD11, PTGDS, PTMA, PTMS, PTPA, PTPRJ, PUF60, QRICH1, RAD54L2, RAN, RBM28, RBP3, RFXANK, RIOX1, RNF123, RNF2, RPAP1, RPL11, RPL24, RPL27, RPL39L, RPL7, RPL7A, RPL9,
RPS12, RPS13, RPS24, RPS3A, RPSA, RRH, SACM1L, SAR1A, SARS1, SCGB2A1, SCML2, SDC4, SEC24C, SERPINF2, SERPINH1, SFMBT1, SFRP4, SHC1, SIPA1, SLC16A8, SLC17A1, SLC25A1, SLC2A6, SLC49A3, SLURP1,
SMARCB1, SNX6, SORT1, SPON2, SRCAP, STAMBP, STK16, SYDE1, TACC1, TAGLN, TAPBP, TBC1D13, TEDAR, TELO2, TIMELESS, TMEM151B, TMF1, TOP3A, TOR1A, TPI1, TRAF2, TRAIP, TRAV8-3, TRIM26, TRMT5,
TRPV5, TSR3, TTLL4, TUBB6, TULP4, UBOX5, UCP3, USF2, USP5, UTP11, UTP14A, VEGFB, VIM, VOPP1, WASF2, XIST, XPNPEP3, ZDHHC3, ZDHHC4, ZMAT5, ZNF211, ZNF532, ZNF783, ZNF91, ZWINT

Set: EPHA6 knockdown 96h HA1E
